Organism: Homo sapiens
Source: Enrichr library LINCS L1000 Chem Pert
Set type: genes differentially expressed after treatment with a drug or compound
Resource: https://clue.io/

Up-regulated or higher (32):
WASF3, DAXX, FUBP1, LYRM1, ARHGAP25, FERMT2, ASB1, TIMM17B, CHIC2, COL5A1, TFDP1, HGF, ENPP1, HROB, ATP5MJ, STAT5B, CDC14B, CD47, GPR25, H2AZ2, CD86, LAGE3, GFI1B, PSME2, GPATCH3,
CDKL5, ANKRD36BP2, TMEM109, ELMO1, CLDN9, GRK3, RPN1

Down-regulated or lower (25):
- ITFG2 (integrin alpha FG-GAP repeat containing 2)
- KCND3 (potassium voltage-gated channel subfamily D member 3)
- AGRN (agrin)
- NCR1 (natural cytotoxicity triggering receptor 1)
- TAF6 (TATA-box binding protein associated factor 6)
- HOOK2 (hook microtubule tethering protein 2)
- ISL1 (ISL LIM homeobox 1)
- DPT (dermatopontin)
- WWC2 (WW and C2 domain containing 2)
- RAD50 (RAD50 double strand break repair protein)
- NPAS2 (neuronal PAS domain protein 2)
- ENTREP3 (endosomal transmembrane epsin interactor 3)
- HOXB8 (homeobox B8)
- NR0B2 (nuclear receptor subfamily 0 group B member 2)
- P2RY14 (purinergic receptor P2Y14)
- P2RY2 (purinergic receptor P2Y2)
- INTS9 (integrator complex subunit 9)
- ITGB4 (integrin subunit beta 4)
- RBCK1 (RANBP2-type and C3HC4-type zinc finger containing 1)
- WASHC3 (WASH complex subunit 3)
- LHCGR (luteinizing hormone/choriogonadotropin receptor)
- EID1 (EP300 interacting inhibitor of differentiation 1)
- GRIK1 (glutamate ionotropic receptor kainate type subunit 1)
- PHC1 (polyhomeotic homolog 1)
- CACNB2 (calcium voltage-gated channel auxiliary subunit beta 2)

Gene set: CPC001 VCAP 24H-scoulerine-10.0
